Organism: Mus musculus
Source: Enrichr library RNAseq Automatic GEO Signatures Mouse
Set type: genes differentially expressed between conditions of a GEO RNA-seq study

Up-regulated or higher (250):
Aff4 Cd27 Arap2 Zfp553 Frmd6 Rgl1 Ptbp2 Arfrp1 Naa30 Ulk4 Lrrk2 Siah1a Rgs2 Prss30 Cfap45 Sgip1 Vps33b Iqank1 Bcl2l11 Prodh Braf Ninj1 Ildr1 Tmem116 Xylt1
Atg4b Whrn Synb Utrn Rgs10 Hs3st3b1 Gm4149 Kif5c Rhof Garin5a Tle3 Traf1 Med13l Prickle2 Lhx4 Rhag Kctd6 Zbtb46 Zxdb Pias2 Sema4c Clk4 Rnf139 Pex5 Zfp36l2
Peak1 Tet3 Map3k14 Ccdc63 Six6 Ankrd13b Fbxl3 Hivep2 Bach1 Cipc Gm1818 Slc60a1 Adrb2 Trbj1-4 Smox Cd5 1110032F04Rik Amz1 Teddm1b Elk4 Dtx4 Gask1b Cdh4 Zbtb10 Btnl2
Ca7 Esm1 Gm44245 Acsbg2 Zfyve16 Kdm7a Frat2 Rgs7bp Pcnx1 Foxn3 Nxnl1 Ric1 Ighv1-72 Map3k2 Ptcra Kmt2e 6030468B19Rik Gm16166 Wdr38 Shroom1 Cela2a Oxr1 Grb7 Itpkb Gm15842
Zswim8 Gpr18 Slc38a6 Lmbrd1 Ccnj Rreb1 Susd6 Trbj1-7 Stat6 Cd6 Nr1d1 Lrig1 Glyat Smad7 Lrch3 Shld1 Hcst Tnfrsf12a Nfib Marveld2 Btg2 Zhx2 Stxbp3 Gm27186 Gm19203
Ptgfrn Nid1 Wdr26 Slc12a5 Mideas Usp38 Gm15820 Dnajc28 Ikzf3 Myh8 Skil Zdhhc9 Dlgap1 Ccdc121rt3 Prr7 Eme2 Bmpr2 Mtss1 Rabgef1 Synj2 Pard6b Kalrn Prb1b Tdrd5 Adk
Osbpl6 Cacng4 Nlrp5 Rnf11 Rgs3 9330151L19Rik Cdcp1 Igkv5-43 Ski Nebl Adamts6 Slc26a11 Pkp2 Fbxl5 Gm2237 Pnpla3 Sdcbp2 Dnah7b Tbc1d30 Npl Chd6 Smad5 Gtpbp6 Use1 Chst15
Ercc6 Cd1d1 Ifi205 Slc4a7 Il4i1 Cbarp Mast4 Afap1 Zbtb1 Tle4 Paqr5 Eml5 Fth-ps2 Slc18a1 Map4k4 Abca5 Shroom2 Zbtb17 Ccdc88c Ighv14-2 Gm9821 Rapgef6 Spaca7b Eaf2 Camta1
Tgfbr2 Klhl21 Gm15737 Gm17641 Gad1-ps Mims1 Serpinf1 Usp28 Acbd3 Il17re Cox7a2l Tapt1 Cd28 Ppm1a Adora2a Zbtb39 Maml1 Bend4 Gm13477 Saraf Sertad2 Bcl6 Tcf7l2 Gse1 Ube2f
Tnfrsf26 Spag4 Tmbim1 Rpl21-ps8 Gm18422 RP23-211B19.3 Ss18 Rnf207 Trim67 Fam124b Abcc1 Zfp839 Birc3 Camk2n1 Zfp747 Tspan2 C2 Mag Lad1 Ttll9 Ctla2b Sidt2 Usp53 Ccdc186 Trp53rka

Down-regulated or lower (250):
4930579G24Rik, 9430015G10Rik, Aaas, Acvrl1, Adgrg5, Alms1, Ankle1, Anln, Aqp9, Asf1b, Aspn, Atad5, Atp8b4, Rad54l, Aunip, Aurkb, BC030867, Brip1, Bub1, Bub1b, Capn2, Cbx5, Ccdc138, Ccdc14, Ccdc15,
Ccna2, Ccp110, Cdc6, Cdc7, Cdca2, Cdca3, Cdca5, Cdca7l, Cdca8, Cdk1, Cdk5rap2, Cdkn2c, Cenpi, Cenpk, Cenpu, Cep41, Chaf1a, Chtf18, Cip2a, Ckap2l, Ckap5, Clspn, Cpne2, Ctc1, Ddias,
Dhfr, Dhx58, Dnmt1, Dpy19l1, Dsn1, Dtl, Dzip3, E2f8, Efcab11, Eme1, Enox2, Ercc6l, Esco2, Espl1, Fads1, Fam72a, Fancb, Fancd2, Fancg, Fancm, Fbxo5, Fen1, Fignl1, Foxm1, Gale,
Gata1, Gm11427, Gmnn, Gtse1, H1f3, H1f4, H1f5, H2ac10, H2ac11, H2ac12, H2ac13, H2ac15, H2ac20, H2ac22, H2ac25, H2ac4, H2ac6, H2ac7, H2ac8, H2ax, H2bc11, H2bc12, H2bc13, H2bc14, H2bc15,
H2bc18, H2bc22, H2bc24, H2bc26, H2bc3, H2bc4, H2bc6, H2bc7, H2bc8, H2bc9, H3c10, H3c11, H3c13, H3c15, H3c2, H3c3, H3c4, H3c6, H3c7, H3c8, H4c11, H4c12, H4c14, H4c16, H4c18,
H4c6, H4c8, Haus5, Hdac6, Hells, HIST1H2AP, Hmbs, Ift74, Itgb1bp2, Itpripl1, Kbtbd6, Kif11, Kif18b, Kif20a, Kif20b, Knl1, Kntc1, Lig1, Lmf2, Lpp, Lrr1, Lrrc40, Mad1l1, Mad2l1, Mastl,
Mcph1, Metrn, Mis18bp1, Mms22l, Mrpl49, Mtbp, Mtfr2, Mybl1, Myo6, Ncapg, Ncapg2, Ncaph, Ndc80, Necab3, Nedd1, Nedd4l, Nek1, Nemp1, Nsdhl, Nsl1, Nuf2, Nusap1, Nxn, Oas3, Odf2l,
Ogfrl1, Oxct1, Palb2, Paqr4, Pask, Pbk, Pcdhga8, Pdia4, Pdzd11, Phf11b, Piga, Pilrb2, Pkig, Plk1, Poc1a, Pold1, Pole, Polq, Rpa2, Prkaca, Prkar2b, Ptpn9, Pxmp2, Racgap1, Rad51ap1,
Rad54b, Recql4, Rfc3, Rfwd3, Rfx2, Rpp30, Rrm2, Saxo6, Sema4a, Sgo1, Shcbp1, Ska1, Slc9d1, Slf1, Smc2, Spc25, Spdl1, Spidr, Srbd1, Stil, Suv39h1, Tacc3, Tbc1d19, Tbc1d31, Tdrkh,
Tedc1, Tedc2, Tex2, Ticrr, Tm7sf2, Tmpo, Tmx2, Top2a, Traip, Ttk, Tuba1b, Tubb4b, Tube1, Tubg1, Uhrf1, Vmn2r-ps54, Wdr90, Xpo1, Xrcc2, Rad51, Ywhab, Zbp1, Zfp365, Zfp367, Zwilch

Gene list: Investigating Il-2 Shaping Epigenome GSE147293 1
Study: GSE147293
